# CPC018 A375 6H-vorinostat-10.0

Organism: Homo sapiens
Source: Enrichr library LINCS L1000 Chem Pert
Set type: genes differentially expressed after treatment with a drug or compound
Resource: https://clue.io/

Up-regulated or higher (139):
- PLPBP (pyridoxal phosphate binding protein)
- MCOLN1 (mucolipin TRP cation channel 1)
- DECR2 (2,4-dienoyl-CoA reductase 2)
- PLSCR3 (phospholipid scramblase 3)
- CYP27A1 (cytochrome P450 family 27 subfamily A member 1)
- CNKSR1 (connector enhancer of kinase suppressor of Ras 1)
- DNASE1L3 (deoxyribonuclease 1L3)
- DNAH3 (dynein axonemal heavy chain 3)
- PCDH1 (protocadherin 1)
- ARHGAP11A (Rho GTPase activating protein 11A)
- ATXN2L (ataxin 2 like)
- KAZN (kazrin, periplakin interacting protein)
- DSG2 (desmoglein 2)
- MXI1 (MAX interactor 1, dimerization protein)
- H2AX (H2A.X variant histone)
- ALDOB (aldolase, fructose-bisphosphate B)
- ARHGAP28 (Rho GTPase activating protein 28)
- SKIC2 (SKI2 subunit of superkiller complex)
- FBXO24 (F-box protein 24)
- CASQ2 (calsequestrin 2)
- VWA7 (von Willebrand factor A domain containing 7)
- GHR (growth hormone receptor)
- EIF3A (eukaryotic translation initiation factor 3 subunit A)
- COPZ2 (coat protein complex I subunit zeta 2)
- ACADL (acyl-CoA dehydrogenase long chain)
- ITPK1 (inositol-tetrakisphosphate 1-kinase)
- ABCA3 (ATP binding cassette subfamily A member 3)
- KIF18B (kinesin family member 18B)
- CHIT1 (chitinase 1)
- GNB5 (G protein subunit beta 5)
- CALCRL (calcitonin receptor like receptor)
- ANKRA2 (ankyrin repeat family A member 2)
- C9ORF38
- BAP1 (BRCA1 associated deubiquitinase 1)
- LAMA3 (laminin subunit alpha 3)
- CD2BP2 (CD2 cytoplasmic tail binding protein 2)
- CD1B (CD1b molecule)
- EZH1 (enhancer of zeste 1 polycomb repressive complex 2 subunit)
- NAXD (NAD(P)HX dehydratase)
- RSU1 (Ras suppressor protein 1)
- MAPK9 (mitogen-activated protein kinase 9)
- LHFPL6 (LHFPL tetraspan subfamily member 6)
- PPIG (peptidylprolyl isomerase G)
- FZD4 (frizzled class receptor 4)
- CTNNA1 (catenin alpha 1)
- FERMT2 (FERM domain containing kindlin 2)
- HSPA1L (heat shock protein family A (Hsp70) member 1 like)
- CA5BP1 (carbonic anhydrase 5B pseudogene 1)
- IGFBP1 (insulin like growth factor binding protein 1)
- GNAI2 (G protein subunit alpha i2)
- CSGALNACT2 (chondroitin sulfate N-acetylgalactosaminyltransferase 2)
- TEDC2 (tubulin epsilon and delta complex 2)
- RARB (retinoic acid receptor beta)
- DNMT3L (DNA methyltransferase 3 like)
- TCP11L1 (t-complex 11 like 1)
- IGHM (immunoglobulin heavy constant mu)
- DST (dystonin)
- CRH (corticotropin releasing hormone)
- CD4 (CD4 molecule)
- ALDH7A1 (aldehyde dehydrogenase 7 family member A1)
- RASA1 (RAS p21 protein activator 1)
- CNNM3 (cyclin and CBS domain divalent metal cation transport mediator 3)
- ELK1 (ETS transcription factor ELK1)
- NRP2 (neuropilin 2)
- FLT1 (fms related receptor tyrosine kinase 1)
- FZD1 (frizzled class receptor 1)
- PKP3 (plakophilin 3)
- ZNF586 (zinc finger protein 586)
- SDHAF3 (succinate dehydrogenase complex assembly factor 3)
- IL25 (interleukin 25)
- TCP10L3 (t-complex 10 like 3 (pseudogene))
- ST3GAL6 (ST3 beta-galactoside alpha-2,3-sialyltransferase 6)
- EMG1 (EMG1 N1-specific pseudouridine methyltransferase)
- RETREG2 (reticulophagy regulator family member 2)
- NR2F6 (nuclear receptor subfamily 2 group F member 6)
- CCNA1 (cyclin A1)
- NEU2 (neuraminidase 2)
- XIST (X inactive specific transcript)
- FBXO42 (F-box protein 42)
- AR (androgen receptor)
- CMPK1 (cytidine/uridine monophosphate kinase 1)
- CTSD (cathepsin D)
- AGFG2 (ArfGAP with FG repeats 2)
- PAGR1 (PAXIP1 associated glutamate rich protein 1)
- PLS1 (plastin 1)
- AGRN (agrin)
- BHMT2 (betaine--homocysteine S-methyltransferase 2)
- ALAS1 (5'-aminolevulinate synthase 1)
- CRISP1 (cysteine rich secretory protein 1)
- EXOG (exo/endonuclease G)
- CACNA1D (calcium voltage-gated channel subunit alpha1 D)
- GLE1 (GLE1 RNA export mediator)
- BFSP2 (beaded filament structural protein 2)
- NSG2 (neuronal vesicle trafficking associated 2)
- CHD5 (chromodomain helicase DNA binding protein 5)
- TAF7L (TATA-box binding protein associated factor 7 like)
- GRK6 (G protein-coupled receptor kinase 6)
- CDKN2A (cyclin dependent kinase inhibitor 2A)
- DCTD (dCMP deaminase)
- AKR1C2 (aldo-keto reductase family 1 member C2)
- MTERF3 (mitochondrial transcription termination factor 3)
- PPP2R5D (protein phosphatase 2 regulatory subunit B'delta)
- APOE (apolipoprotein E)
- CORO1A (coronin 1A)
- DUSP22 (dual specificity phosphatase 22)
- COL18A1 (collagen type XVIII alpha 1 chain)
- ETV2 (ETS variant transcription factor 2)
- TRIM2 (tripartite motif containing 2)
- MPIG6B (megakaryocyte and platelet inhibitory receptor G6b)
- CCNA2 (cyclin A2)
- GNAQ (G protein subunit alpha q)
- ZNF451 (zinc finger protein 451)
- AURKB (aurora kinase B)
- AQP4 (aquaporin 4)
- MTF2 (metal response element binding transcription factor 2)
- AOC3 (amine oxidase copper containing 3)
- MINDY1 (MINDY lysine 48 deubiquitinase 1)
- STK10 (serine/threonine kinase 10)
- COPS8 (COP9 signalosome subunit 8)
- CD8B (CD8 subunit beta)
- ACOX1 (acyl-CoA oxidase 1)
- LHX1 (LIM homeobox 1)
- FLNA (filamin A)
- TAF9B (TATA-box binding protein associated factor 9b)
- COL6A3 (collagen type VI alpha 3 chain)
- GNAI3 (G protein subunit alpha i3)
- CHRDL1 (chordin like 1)
- ITGB3 (integrin subunit beta 3)
- ADAR (adenosine deaminase RNA specific)
- POGLUT2 (protein O-glucosyltransferase 2)
- FRMPD1 (FERM and PDZ domain containing 1)
- CCKBR (cholecystokinin B receptor)
- GOLGA1 (golgin A1)
- CA12 (carbonic anhydrase 12)
- VCAM1 (vascular cell adhesion molecule 1)
- CCDC144A (coiled-coil domain containing 144A)
- FBXL12 (F-box and leucine rich repeat protein 12)
- EDNRA (endothelin receptor type A)
- HADHA (hydroxyacyl-CoA dehydrogenase trifunctional multienzyme complex subunit alpha)

Down-regulated or lower (86):
H3C8, DNAI2, HLA-DMA, HUS1, MAPKAPK2, CTRL, METRN, PRR15L, CLEC7A, EXOSC4, CAPZA2, BAHCC1, NUS1P3, JPT2, LINC01565, CNN3, IL4R, GDI2, MRPL19, TCERG1, BHLHE40, DAXX, JMJD6, GABRR2, AMACR,
ALX3, KCNA6, HAUS5, ARHGAP25, PCM1, GNPDA1, ATP2A3, PTPN1, TMCO1, RECK, CDV3, VPS72, SESN1, RAB11FIP2, FAM13A, FAM149B1, CISD1, HOXA10, NUSAP1, ACTR2, ATP5PO, ALCAM, UTP25, ADRA2B, TNPO2,
GAA, FHL2, ADSL, CASP6, GINS4, GPR137, ACSBG1, HINT1, CYP2A7P1, CBX3, LPGAT1, B3GALT1, FERMT2, VCAN, SH3BP5, CTNND1, HRC, COL4A6, FBN1, FKBP4, HS3ST1, RFX5, AP1M2, WDR83OS, AASDHPPT,
SGF29, CDHR1, NIPSNAP1, AGER, CYP4A22, EIF5A, DDX3X, COA1, CNTN5, BCL10, PUM2
